Organism: Homo sapiens
Source: Harmonizome dataset LINCS L1000 CMAP Signatures of Differentially Expressed Genes for Small Molecules
Set type: small molecule perturbation
Association: gene-small molecule associations by differential expression of gene following small molecule perturbation
Measurement: gene expression by L1000 assay

Increased expression (49):
LIMCH1 AARS1 KCNJ2 KDM7A CCDC92 SEL1L3 SLC2A3 SECISBP2L PRKACB PHGDH KLHL24 WSB1 SERINC5 ST6GALNAC2 SLC7A11 CTH BNIP3 PCK2 WIPI1 SLC7A5 1060P11.3 TPBG GALE DENND1B SERPINI1
INSIG1 GRB10 HSPH1 SCD ACAA2 NUPR1 MT1M KLF4 MAN1A1 STK26 HMOX1 HIC2 DMBT1 DNAJC6 ATP2B1 HSPA1A XPOT CBS PIP5K1B DDIT4 PTPRC RAPGEF2 MLLT11 HSPA6

Decreased expression (42):
ACTN1, ANO1, C7, CALD1, CAMK2N1, CCDC85B, CD24, COG2, COL1A2, CST6, CSTA, CYC1, DUSP4, FN1, G0S2, HES1, ID4, KLK10, KLK11, LAMA3, LGALS3BP, LIPA, LOC100505650, LUM, MCM3,
MCM6, MCM7, MRPS12, MSH6, NFIB, NR2F2, PCNA, POLR2L, RAC2, SCEL, SORD, SORL1, SOX4, SPDEF, TACSTD2, TRIM28, TSPAN6

Set: BRD-K10882151_BO2 (inhibits RAD51)_PC3_24.0_h_40.0_um
